Organism: Homo sapiens
Source: CM4AI KOLF21J CRISPRi Gene Perturbation Atlas, Harmonizome

Up-regulated genes (252):
ACTL8, ADAP1, ADCY8, ADRA2A, AGAP4, ALLC, ANXA10, APOBEC3A, AREL1, ARX, ASCL5, ATOX1, BAZ2B, BCL2L2, BEST2, BHLHA9, BIN2, BPIFC, BSND, BTNL2, BTNL3, C19orf67, C1QL4, C20orf202, C2CD4A,
CALHM2, CALML5, CAPN14, CARD16, CARNS1, CCDC197, CD28, CD48, CD8B, CDKN2A, CEACAM8, CERKL, CFAP161, CFAP276, CFAP299, CFAP418, CHRDL2, CIB4, CLCF1, CLCN2, CLCNKB, CLEC1A, CLN5, CLRN2, CNR1,
COX7A1, CRYBB2, CSF2RB, CSNK2A2, CXCR4, CYB5D2, CYP4A22, DDX53, DEFB131A, DLK1, DMRTB1, DMRTC1B, DNAJC30, DNAJC5G, DYNAP, EBF2, EIF2S3B, EIF3CL, ELAVL4, EMX2, EPX, ERICH3, FAM151A, FAM187B, FAM25C,
FAM90A26, FGF10, FKBP6, GAB4, GALNT5, GBP4, GCKR, GDA, GEMIN6, GFAP, GPBAR1, GPR17, GPR52, GPR6, GPR75, GRIN1, GSTT2B, H2BC12L, HLA-G, HMGA1, HMX3, HPRT1, HS3ST6, HTRA4, IL19,
INHBB, IQCM, KLHL17, KLHL38, KLHL6, KRCC1, LGALS4, LHX3, LLPH, LRRC18, LRRC25, LRRC38, LY6G6C, LY6S, LYRM7, MAEL, MAL, MATK, MB, MFAP5, MILR1, MLC1, MOB3B, MOGS, MTFP1,
MTNR1B, MTR, MUC20, MYCL, MYO1D, MYOT, NEMF, NEU4, NOX3, NPBWR1, NTSR1, OPRL1, OR2AG2, OR8D4, OXCT2, PACRG, PAX9, PCDH8, PCDHA3, PDE4A, PDE6C, PDE7B, PGBD4, PHLDB3, PHYHIPL,
PLCB2, PLEKHG4, PLGLB1, PNLDC1, PON1, PRB3, PRB4, PRDM16, PRKCQ, PRPF40A, PRSS22, PTK6, PXMP2, RAB12, RAB28, RAD54L2, REP15, REPS2, REST, RGPD3, RGPD4, RGPD5, RNF32, RPL23A, RSRC2,
RUBCN, S100Z, SCUBE3, SEC14L3, SELPLG, SERPIND1, SERTM2, SGCA, SH3PXD2B, SHISA3, SIRPB2, SKOR1, SLC13A5, SLC17A3, SLC36A2, SLC39A5, SLC45A2, SLC6A13, SLC6A3, SLX1A, SMIM17, SNRPF, SPI1, SSBP2, SSMEM1,
SSR3, SULT1A4, SUN3, TAF7L, TAL2, TBC1D22A, TBX1, TEKT2, TESPA1, TEX48, TG, THTPA, TIGIT, TM2D1, TMEM178B, TMEM229A, TMEM275, TNFSF9, TNNC2, TRIM29, TRIM77, TRO, TRPC3, TRPM5, TTC29,
TTC36, TUBB8, TULP2, UCN, UFSP1, UGT1A8, UGT2B7, UPK3A, USP26, VDR, VMO1, VSX2, VXN, WDR93, WFDC10A, XCL1, YIPF7, ZC3H11D, ZDHHC11B, ZNF114, ZNF396, ZNF436, ZNF467, ZNF503, ZNF541,
ZNF804B, ZNF805

Silenced gene: MFSD13A
